CRCGN016_MCF10A.WT.HP_24H:N24
Homo sapiens, Harmonizome dataset Carcinogenome Chemical Perturbation Carcinogenicity Signatures

medroxyprogesterone 11.01 um perturbation at 24 h in MCF10A.WT.HP (Carcinogenome)

Set type: small molecule perturbation
Association: gene-small molecule perturbation associations by differential expression of gene following small molecule perturbation
Measurement: gene expression by L1000 assay

Increased expression (18):
- AGR2 (anterior gradient 2, protein disulphide isomerase family member)
- CCDC92 (coiled-coil domain containing 92)
- KLHL21 (kelch like family member 21)
- C2CD2 (C2 calcium dependent domain containing 2)
- KCTD5 (potassium channel tetramerization domain containing 5)
- PPP1R13B (protein phosphatase 1 regulatory subunit 13B)
- EPHB2 (EPH receptor B2)
- HDGFL3 (HDGF like 3)
- NSDHL (NAD(P) dependent 3-beta-hydroxysteroid dehydrogenase NSDHL)
- HMGCR (3-hydroxy-3-methylglutaryl-CoA reductase)
- FHL2 (four and a half LIM domains 2)
- SLC35A3 (solute carrier family 35 member A3)
- MELK (maternal embryonic leucine zipper kinase)
- HSPA1A (heat shock protein family A (Hsp70) member 1A)
- SOAT2 (sterol O-acyltransferase 2)
- PITPNB (phosphatidylinositol transfer protein beta)
- CCNF (cyclin F)
- ELOVL6 (ELOVL fatty acid elongase 6)

Decreased expression (14):
PCCB ALAS1 VAT1 CCDC86 RNF167 GTPBP8 NGRN C1QBP SGK1 PTK2 XPNPEP1 RGS2 NISCH NCAPD2
